Set: CPC010 HA1E 6H-BRD-K85853281-10.0
Species: Homo sapiens
Database: Enrichr library LINCS L1000 Chem Pert
Set type: genes differentially expressed after treatment with a drug or compound
Resource: https://clue.io/

Up-regulated or higher (24):
PTPN13 ZNF492 LAMP2 TBC1D1 HEATR1 NPM1 NPHS1 OR10J1 PRPF18 ZNF821 CCL4 IGFALS IQGAP1 OLFML2B IQCH ZFAND5 CYP1A2 PPIC ASAP2 TG CRTAP AHCYL2 PPID CXCL2

Down-regulated or lower (98):
- A1CF (APOBEC1 complementation factor)
- ABCA5 (ATP binding cassette subfamily A member 5)
- ABCA6 (ATP binding cassette subfamily A member 6)
- ABCD2 (ATP binding cassette subfamily D member 2)
- ABI2 (abl interactor 2)
- ADH7 (alcohol dehydrogenase 7 (class IV), mu or sigma polypeptide)
- ADRA2C (adrenoceptor alpha 2C)
- AICDA (activation induced cytidine deaminase)
- AKT3 (AKT serine/threonine kinase 3)
- ALDH18A1 (aldehyde dehydrogenase 18 family member A1)
- ALDOB (aldolase, fructose-bisphosphate B)
- AMDHD2 (amidohydrolase domain containing 2)
- ANKRD10 (ankyrin repeat domain 10)
- ANPEP (alanyl aminopeptidase, membrane)
- AP3S2 (adaptor related protein complex 3 subunit sigma 2)
- AQP1 (aquaporin 1 (Colton blood group))
- ARHGAP35 (Rho GTPase activating protein 35)
- ARID3B (AT-rich interaction domain 3B)
- ARID4B (AT-rich interaction domain 4B)
- ARID5B (AT-rich interaction domain 5B)
- ARL4D (ARF like GTPase 4D)
- ARPC2 (actin related protein 2/3 complex subunit 2)
- ARRB2 (arrestin beta 2)
- ASAH1 (N-acylsphingosine amidohydrolase 1)
- ASIC2 (acid sensing ion channel subunit 2)
- ATG9A (autophagy related 9A)
- ATP6V0E1 (ATPase H+ transporting V0 subunit e1)
- ATXN7L1 (ataxin 7 like 1)
- AURKA (aurora kinase A)
- B4GALT1 (beta-1,4-galactosyltransferase 1)
- BABAM2 (BRISC and BRCA1 A complex member 2)
- BHMT (betaine--homocysteine S-methyltransferase)
- BNIP3L (BCL2 interacting protein 3 like)
- CALM1 (calmodulin 1)
- CARMIL1 (capping protein regulator and myosin 1 linker 1)
- CCDC106 (coiled-coil domain containing 106)
- CCHCR1 (coiled-coil alpha-helical rod protein 1)
- CCL5 (C-C motif chemokine ligand 5)
- CCND3 (cyclin D3)
- CD3G (CD3 gamma subunit of T-cell receptor complex)
- CD4 (CD4 molecule)
- CDC25B (cell division cycle 25B)
- CEP83 (centrosomal protein 83)
- CEP85 (centrosomal protein 85)
- CKB (creatine kinase B)
- COL9A2 (collagen type IX alpha 2 chain)
- CREB3L1 (cAMP responsive element binding protein 3 like 1)
- CTRL (chymotrypsin like)
- DCLK2 (doublecortin like kinase 2)
- DEPDC5 (DEP domain containing 5, GATOR1 subcomplex subunit)
- DNAH3 (dynein axonemal heavy chain 3)
- DNAI2 (dynein axonemal intermediate chain 2)
- DNAJA3 (DnaJ heat shock protein family (Hsp40) member A3)
- DNM1 (dynamin 1)
- EED (embryonic ectoderm development)
- EGFR (epidermal growth factor receptor)
- EML3 (EMAP like 3)
- FCHSD2 (FCH and double SH3 domains 2)
- FDFT1 (farnesyl-diphosphate farnesyltransferase 1)
- FKBP4 (FKBP prolyl isomerase 4)
- GAPDH (glyceraldehyde-3-phosphate dehydrogenase)
- GJB1 (gap junction protein beta 1)
- GTF2E2 (general transcription factor IIE subunit 2)
- GULP1 (GULP PTB domain containing engulfment adaptor 1)
- H4C4 (H4 clustered histone 4)
- HCG4 (HLA complex group 4)
- HDC (histidine decarboxylase)
- HDGFL3 (HDGF like 3)
- ICAM1 (intercellular adhesion molecule 1)
- JADE2 (jade family PHD finger 2)
- KAT6A (lysine acetyltransferase 6A)
- KHDC4 (KH domain containing 4, pre-mRNA splicing factor)
- KIF14 (kinesin family member 14)
- KLHL21 (kelch like family member 21)
- LIPA (lipase A, lysosomal acid type)
- LYRM1 (LYR motif containing 1)
- MNAT1 (MNAT1 component of CDK activating kinase)
- NALF2 (NALCN channel auxiliary factor 2)
- NUS1P3 (NUS1 pseudogene 3)
- OXA1L (OXA1L mitochondrial inner membrane insertase)
- PLSCR3 (phospholipid scramblase 3)
- PLXNA1 (plexin A1)
- PSMD9 (proteasome 26S subunit, non-ATPase 9)
- PTK2B (protein tyrosine kinase 2 beta)
- RALA (RAS like proto-oncogene A)
- RECK (reversion inducing cysteine rich protein with kazal motifs)
- RPL18 (ribosomal protein L18)
- RUVBL1 (RuvB like AAA ATPase 1)
- SH3BP5 (SH3 domain binding protein 5)
- SLC22A1 (solute carrier family 22 member 1)
- SLC3A2 (solute carrier family 3 member 2)
- SMNDC1 (survival motor neuron domain containing 1)
- SOX11 (SRY-box transcription factor 11)
- SQOR (sulfide quinone oxidoreductase)
- TMCO1 (transmembrane and coiled-coil domains 1)
- TWF2 (twinfilin actin binding protein 2)
- USP6NL (USP6 N-terminal like)
- ZNF586 (zinc finger protein 586)
